Organism: Homo sapiens
Source: Enrichr library LINCS L1000 Chem Pert
Set type: genes differentially expressed after treatment with a drug or compound
Resource: https://clue.io/

Up-regulated or higher (21):
- DNAH9 (dynein axonemal heavy chain 9)
- CA5BP1 (carbonic anhydrase 5B pseudogene 1)
- CCKAR (cholecystokinin A receptor)
- SNCA (synuclein alpha)
- ADH5 (alcohol dehydrogenase 5 (class III), chi polypeptide)
- CTRB2 (chymotrypsinogen B2)
- CTBP2 (C-terminal binding protein 2)
- CDKN2D (cyclin dependent kinase inhibitor 2D)
- ASRGL1 (asparaginase and isoaspartyl peptidase 1)
- CLCNKB (chloride voltage-gated channel Kb)
- CAPRIN1 (cell cycle associated protein 1)
- ABCF3 (ATP binding cassette subfamily F member 3)
- ADSL (adenylosuccinate lyase)
- CRBN (cereblon)
- MAIP1 (matrix AAA peptidase interacting protein 1)
- PTK2B (protein tyrosine kinase 2 beta)
- CACNA1G (calcium voltage-gated channel subunit alpha1 G)
- BCR (BCR activator of RhoGEF and GTPase)
- GM2A (ganglioside GM2 activator)
- NPM1 (nucleophosmin 1)
- CDC42EP1 (CDC42 effector protein 1)

Down-regulated or lower (18):
ANK2, BCKDHB, BMP7, CDK10, CEP68, CLU, ECEL1, ENSA, FEZ2, IPO9, KCND3, MIA2, OXCT1, PDE4DIP, PIGH, SOX11, WNT7A, WSB2

Gene list: CPC013 PC3 24H-BRD-K61175124-10.0
